Organism: Homo sapiens
Source: Harmonizome dataset Tahoe Therapeutics Tahoe 100M Perturbation Atlas
Set type: drug perturbation
Association: gene-drug perturbation associations by differential expression of gene following drug perturbation
Measurement: gene expression by RNA-seq

Increased expression (100):
- HSP90AA1 (heat shock protein 90 alpha family class A member 1)
- ABTB2 (ankyrin repeat and BTB domain containing 2)
- HSP90AB1 (heat shock protein 90 alpha family class B member 1)
- RPS3 (ribosomal protein S3)
- VCL (vinculin)
- PPP1R15A (protein phosphatase 1 regulatory subunit 15A)
- RPS12 (ribosomal protein S12)
- INTS6 (integrator complex subunit 6)
- EEF2 (eukaryotic translation elongation factor 2)
- HSPA8 (heat shock protein family A (Hsp70) member 8)
- HIVEP2 (HIVEP zinc finger 2)
- RPL37A (ribosomal protein L37a)
- ZSWIM6 (zinc finger SWIM-type containing 6)
- MYO1E (myosin IE)
- NCEH1 (neutral cholesterol ester hydrolase 1)
- SMAD3 (SMAD family member 3)
- FLNA (filamin A)
- FTL (ferritin light chain)
- RPS19 (ribosomal protein S19)
- LOC112694756 (uncharaterized LOC112694756)
- PLEC (plectin)
- RPS17 (ribosomal protein S17)
- SRRM2 (serine/arginine repetitive matrix 2)
- RPL36 (ribosomal protein L36)
- CEMIP (cell migration inducing hyaluronidase 1)
- EXT1 (exostosin glycosyltransferase 1)
- HUWE1 (HECT, UBA and WWE domain containing E3 ubiquitin protein ligase 1)
- HNRNPH1 (heterogeneous nuclear ribonucleoprotein H1)
- APLP2 (amyloid beta precursor like protein 2)
- GBE1 (1,4-alpha-glucan branching enzyme 1)
- RUNX1 (RUNX family transcription factor 1)
- KTN1 (kinectin 1)
- RPL18 (ribosomal protein L18)
- SAMD4A (sterile alpha motif domain containing 4A)
- PDLIM5 (PDZ and LIM domain 5)
- RPS4X (ribosomal protein S4 X-linked)
- GOLGB1 (golgin B1)
- NFAT5 (nuclear factor of activated T cells 5)
- EGFR (epidermal growth factor receptor)
- BRD2 (bromodomain containing 2)
- AKAP9 (A-kinase anchoring protein 9)
- SIK3 (SIK family kinase 3)
- SLC2A1 (solute carrier family 2 member 1)
- SND1 (staphylococcal nuclease and tudor domain containing 1)
- RACK1 (receptor for activated C kinase 1)
- RPL3 (ribosomal protein L3)
- RPL35A (ribosomal protein L35a)
- EIF4H (eukaryotic translation initiation factor 4H)
- PRRC2C (proline rich coiled-coil 2C)
- UBAP2 (ubiquitin associated protein 2)
- HNRNPA1 (heterogeneous nuclear ribonucleoprotein A1)
- SF3B1 (splicing factor 3b subunit 1)
- CEMIP2 (cell migration inducing hyaluronidase 2)
- ARIH1 (ariadne RBR E3 ubiquitin protein ligase 1)
- RPL9 (ribosomal protein L9)
- HM13 (histocompatibility minor 13)
- GLS2 (glutaminase 2)
- FHL2 (four and a half LIM domains 2)
- RCOR1 (REST corepressor 1)
- FAT1 (FAT atypical cadherin 1)
- AKAP13 (A-kinase anchoring protein 13)
- CALM1 (calmodulin 1)
- RPL37 (ribosomal protein L37)
- RPL31 (ribosomal protein L31)
- FAM107B (family with sequence similarity 107 member B)
- NACA (nascent polypeptide associated complex subunit alpha)
- HYOU1 (hypoxia up-regulated 1)
- DNAJC5 (DnaJ heat shock protein family (Hsp40) member C5)
- PIK3R3 (phosphoinositide-3-kinase regulatory subunit 3)
- CYP2S1 (cytochrome P450 family 2 subfamily S member 1)
- SLC4A7 (solute carrier family 4 member 7)
- SHB (SH2 domain containing adaptor protein B)
- PPARD (peroxisome proliferator activated receptor delta)
- SET (SET nuclear proto-oncogene)
- PMEPA1 (prostate transmembrane protein, androgen induced 1)
- DNAJB6 (DnaJ heat shock protein family (Hsp40) member B6)
- MAN1A1 (mannosidase alpha class 1A member 1)
- NDRG1 (N-myc downstream regulated 1)
- PDXDC1 (pyridoxal dependent decarboxylase domain containing 1)
- RPL13A (ribosomal protein L13a)
- AMOTL2 (angiomotin like 2)
- MT2A (metallothionein 2A)
- FNDC3B (fibronectin type III domain containing 3B)
- ACTN1 (actinin alpha 1)
- ACTG1 (actin gamma 1)
- HERPUD1 (homocysteine inducible ER protein with ubiquitin like domain 1)
- SON (SON DNA and RNA binding protein)
- SPTAN1 (spectrin alpha, non-erythrocytic 1)
- FNDC3A (fibronectin type III domain containing 3A)
- SMAD2 (SMAD family member 2)
- TUFT1 (tuftelin 1)
- ARHGAP26 (Rho GTPase activating protein 26)
- HNRNPA2B1 (heterogeneous nuclear ribonucleoprotein A2/B1)
- VMP1 (vacuole membrane protein 1)
- SLC12A2 (solute carrier family 12 member 2)
- AP2M1 (adaptor related protein complex 2 subunit mu 1)
- RPL19 (ribosomal protein L19)
- STC2 (stanniocalcin 2)
- NFE2L1 (NFE2 like bZIP transcription factor 1)
- OGT (O-linked N-acetylglucosamine (GlcNAc) transferase)

Decreased expression (100):
- PTMA (prothymosin alpha)
- GAPDH (glyceraldehyde-3-phosphate dehydrogenase)
- H1-0 (H1.0 linker histone)
- KRT8 (keratin 8)
- YWHAZ (tyrosine 3-monooxygenase/tryptophan 5-monooxygenase activation protein zeta)
- ZMYND8 (zinc finger MYND-type containing 8)
- CALM2 (calmodulin 2)
- AHNAK (AHNAK nucleoprotein)
- EZR (ezrin)
- RAD21 (RAD21 cohesin complex component)
- TPT1 (tumor protein, translationally-controlled 1)
- KDM3A (lysine demethylase 3A)
- CCND1 (cyclin D1)
- MAML2 (mastermind like transcriptional coactivator 2)
- CTNNB1 (catenin beta 1)
- GPRC5A (G protein-coupled receptor class C group 5 member A)
- EHBP1 (EH domain binding protein 1)
- ZNRF3 (zinc and ring finger 3)
- SCD (stearoyl-CoA desaturase)
- MACC1 (MET transcriptional regulator MACC1)
- PABPC1 (poly(A) binding protein cytoplasmic 1)
- HSPA5 (heat shock protein family A (Hsp70) member 5)
- TAF1D (TATA-box binding protein associated factor, RNA polymerase I subunit D)
- DLG1 (discs large MAGUK scaffold protein 1)
- TMEM123 (transmembrane protein 123)
- KDM7A (lysine demethylase 7A)
- CD2AP (CD2 associated protein)
- AGAP1 (ArfGAP with GTPase domain, ankyrin repeat and PH domain 1)
- IER3 (immediate early response 3)
- CTNND1 (catenin delta 1)
- ARL6IP1 (ARL6 interacting reticulophagy regulator 1)
- B4GALT5 (beta-1,4-galactosyltransferase 5)
- S100A10 (S100 calcium binding protein A10)
- SERINC5 (serine incorporator 5)
- NPEPPS (aminopeptidase puromycin sensitive)
- ARFGEF2 (ARF guanine nucleotide exchange factor 2)
- PGK1 (phosphoglycerate kinase 1)
- UBC (ubiquitin C)
- EPCAM (epithelial cell adhesion molecule)
- ZNF292 (zinc finger protein 292)
- SBF2 (SET binding factor 2)
- ELF3 (E74 like ETS transcription factor 3)
- PRELID2 (PRELI domain containing 2)
- NDFIP1 (Nedd4 family interacting protein 1)
- BMPR2 (bone morphogenetic protein receptor type 2)
- ARHGAP5 (Rho GTPase activating protein 5)
- CSE1L (chromosome segregation 1 like)
- KPNB1 (karyopherin subunit beta 1)
- MAP4 (microtubule associated protein 4)
- RHEB (Ras homolog, mTORC1 binding)
- RAB1A (RAB1A, member RAS oncogene family)
- USP3 (ubiquitin specific peptidase 3)
- NAMPT (nicotinamide phosphoribosyltransferase)
- PTK2 (protein tyrosine kinase 2)
- TMSB4X (thymosin beta 4 X-linked)
- XPO1 (exportin 1)
- S100A6 (S100 calcium binding protein A6)
- RPL8 (ribosomal protein L8)
- PERP (p53 apoptosis effector related to PMP22)
- SLC25A36 (solute carrier family 25 member 36)
- PLAUR (plasminogen activator, urokinase receptor)
- CDC42BPA (CDC42 binding protein kinase alpha)
- NF1 (neurofibromin 1)
- ROCK2 (Rho associated coiled-coil containing protein kinase 2)
- RBM39 (RNA binding motif protein 39)
- ANKRD28 (ankyrin repeat domain 28)
- RPS24 (ribosomal protein S24)
- APBB2 (amyloid beta precursor protein binding family B member 2)
- NFIA (nuclear factor I A)
- FRMD5 (FERM domain containing 5)
- MKI67 (marker of proliferation Ki-67)
- IRF2BP2 (interferon regulatory factor 2 binding protein 2)
- SRPK2 (SRSF protein kinase 2)
- UBE2H (ubiquitin conjugating enzyme E2 H)
- CTDSPL (CTD small phosphatase like)
- TPX2 (TPX2 microtubule nucleation factor)
- ESYT2 (extended synaptotagmin 2)
- PATJ (PATJ crumbs cell polarity complex component)
- KRT18 (keratin 18)
- CANX (calnexin)
- RHPN2 (rhophilin Rho GTPase binding protein 2)
- RPL28 (ribosomal protein L28)
- KIF5B (kinesin family member 5B)
- STAU1 (staufen double-stranded RNA binding protein 1)
- CBFA2T2 (CBFA2/RUNX1 partner transcriptional co-repressor 2)
- SDC4 (syndecan 4)
- THOC2 (THO complex subunit 2)
- EHF (ETS homologous factor)
- PTPN12 (protein tyrosine phosphatase non-receptor type 12)
- RPL36A (ribosomal protein L36a)
- PTPRN2 (protein tyrosine phosphatase receptor type N2)
- TBC1D5 (TBC1 domain family member 5)
- MATR3 (matrin 3)
- EPB41L1 (erythrocyte membrane protein band 4.1 like 1)
- HMGB1 (high mobility group box 1)
- HMGB2 (high mobility group box 2)
- FMN1 (formin 1)
- WSB1 (WD repeat and SOCS box containing 1)
- RNF149 (ring finger protein 149)
- ARHGAP35 (Rho GTPase activating protein 35)

Set: NVP-BHG712_SW1417
NVP-BHG712 perturbation in SW1417 cell line (Tahoe Therapeutics)
